Gene list: CPC006 HT115 6H-BRD-K17140735-11.1
Species: Homo sapiens
Database: Enrichr library LINCS L1000 Chem Pert
Set type: genes differentially expressed after treatment with a drug or compound
Resource: https://clue.io/

Up-regulated or higher (106):
- OGFRL1 (opioid growth factor receptor like 1)
- ATG3 (autophagy related 3)
- KCNF1 (potassium voltage-gated channel modifier subfamily F member 1)
- ACSL5 (acyl-CoA synthetase long chain family member 5)
- GPR22 (G protein-coupled receptor 22)
- CLTB (clathrin light chain B)
- ARHGEF3 (Rho guanine nucleotide exchange factor 3)
- CBLL1 (Cbl proto-oncogene like 1)
- CCR9 (C-C motif chemokine receptor 9)
- ATP6AP2 (ATPase H+ transporting accessory protein 2)
- TAFAZZIN (tafazzin, phospholipid-lysophospholipid transacylase)
- IL27RA (interleukin 27 receptor subunit alpha)
- AQP1 (aquaporin 1 (Colton blood group))
- ACOX1 (acyl-CoA oxidase 1)
- CDC42EP1 (CDC42 effector protein 1)
- PKP3 (plakophilin 3)
- CCT8 (chaperonin containing TCP1 subunit 8)
- MCF2L (MCF.2 cell line derived transforming sequence like)
- C6orf62 (chromosome 6 open reading frame 62)
- KCNJ5 (potassium inwardly rectifying channel subfamily J member 5)
- ECEL1 (endothelin converting enzyme like 1)
- ANGPT2 (angiopoietin 2)
- NUP133 (nucleoporin 133)
- HNF4A (hepatocyte nuclear factor 4 alpha)
- ATPAF2 (ATP synthase mitochondrial F1 complex assembly factor 2)
- SDHAF1 (succinate dehydrogenase complex assembly factor 1)
- ATXN10 (ataxin 10)
- AIRIM (AFG2 interacting ribosome maturation factor)
- ACBD3 (acyl-CoA binding domain containing 3)
- NBR1 (NBR1 autophagy cargo receptor)
- BTBD7 (BTB domain containing 7)
- H2BC21 (H2B clustered histone 21)
- CELF2 (CUGBP Elav-like family member 2)
- ARHGAP35 (Rho GTPase activating protein 35)
- APBB2 (amyloid beta precursor protein binding family B member 2)
- HNF4G (hepatocyte nuclear factor 4 gamma)
- NR3C1 (nuclear receptor subfamily 3 group C member 1)
- IL13RA1 (interleukin 13 receptor subunit alpha 1)
- TRIM13 (tripartite motif containing 13)
- UBQLN2 (ubiquilin 2)
- CLDN18 (claudin 18)
- ADH5 (alcohol dehydrogenase 5 (class III), chi polypeptide)
- NPRL2 (NPR2 like, GATOR1 complex subunit)
- NUDT7 (nudix hydrolase 7)
- GGTLC1 (gamma-glutamyltransferase light chain 1)
- OGT (O-linked N-acetylglucosamine (GlcNAc) transferase)
- HLF (HLF transcription factor, PAR bZIP family member)
- FDFT1 (farnesyl-diphosphate farnesyltransferase 1)
- AMZ2 (archaelysin family metallopeptidase 2)
- G6PC2 (glucose-6-phosphatase catalytic subunit 2)
- CRBN (cereblon)
- TBC1D1 (TBC1 domain family member 1)
- DCAF10 (DDB1 and CUL4 associated factor 10)
- APMAP (adipocyte plasma membrane associated protein)
- HGD (homogentisate 1,2-dioxygenase)
- LOXL1 (lysyl oxidase like 1)
- KLRC3 (killer cell lectin like receptor C3)
- RPAIN (RPA interacting protein)
- CDK10 (cyclin dependent kinase 10)
- DTNA (dystrobrevin alpha)
- XPNPEP1 (X-prolyl aminopeptidase 1)
- SYK (spleen associated tyrosine kinase)
- CERS4 (ceramide synthase 4)
- NTRK2 (neurotrophic receptor tyrosine kinase 2)
- HEMK1 (HemK methyltransferase 1, mitochondrial release factors N(5)-glutamine)
- CPNE6 (copine 6)
- RAP1GAP (RAP1 GTPase activating protein)
- SLC38A7 (solute carrier family 38 member 7)
- CHGA (chromogranin A)
- LAP3 (leucine aminopeptidase 3)
- PLTP (phospholipid transfer protein)
- CEP76 (centrosomal protein 76)
- OPLAH (5-oxoprolinase, ATP-hydrolysing)
- APOOL (apolipoprotein O like)
- AMT (aminomethyltransferase)
- JPT2 (Jupiter microtubule associated homolog 2)
- ASMT (acetylserotonin O-methyltransferase)
- HOMER2 (homer scaffold protein 2)
- MAP2K2 (mitogen-activated protein kinase kinase 2)
- RBM34 (RNA binding motif protein 34)
- HDGFL3 (HDGF like 3)
- ASRGL1 (asparaginase and isoaspartyl peptidase 1)
- ESR1 (estrogen receptor 1)
- CDH3 (cadherin 3)
- DCTD (dCMP deaminase)
- CMAS (cytidine monophosphate N-acetylneuraminic acid synthetase)
- ARID5B (AT-rich interaction domain 5B)
- FAIM (Fas apoptotic inhibitory molecule)
- CCL25 (C-C motif chemokine ligand 25)
- MTMR7 (myotubularin related protein 7)
- CEP57 (centrosomal protein 57)
- MEIS3P1 (Meis homeobox 3 pseudogene 1)
- GABBR2 (gamma-aminobutyric acid type B receptor subunit 2)
- HAVCR1 (hepatitis A virus cellular receptor 1)
- PLEKHH3 (pleckstrin homology, MyTH4 and FERM domain containing H3)
- RPL31 (ribosomal protein L31)
- NCR3 (natural cytotoxicity triggering receptor 3)
- LEPR (leptin receptor)
- ATP2B2 (ATPase plasma membrane Ca2+ transporting 2)
- MEAK7 (MTOR associated protein MEAK7)
- SLC27A3 (solute carrier family 27 member 3)
- ACSF2 (acyl-CoA synthetase family member 2)
- SPAG7 (sperm associated antigen 7)
- BAX (BCL2 associated X, apoptosis regulator)
- CDHR1 (cadherin related family member 1)
- NRG1 (neuregulin 1)

Down-regulated or lower (109):
- ABCA5 (ATP binding cassette subfamily A member 5)
- ACTL7A (actin like 7A)
- ADAMTS7 (ADAM metallopeptidase with thrombospondin type 1 motif 7)
- ADCY1 (adenylate cyclase 1)
- ADI1 (acireductone dioxygenase 1)
- ADK (adenosine kinase)
- AFF1 (ALF transcription elongation factor 1)
- AGRN (agrin)
- AKR1C1 (aldo-keto reductase family 1 member C1)
- AP3S2 (adaptor related protein complex 3 subunit sigma 2)
- APOC1 (apolipoprotein C1)
- AQP9 (aquaporin 9)
- ASB8 (ankyrin repeat and SOCS box containing 8)
- ATF4 (activating transcription factor 4)
- ATG5 (autophagy related 5)
- ATXN1 (ataxin 1)
- B3GAT3 (beta-1,3-glucuronyltransferase 3)
- BBIP1 (BBSome interacting protein 1)
- BCAR3 (BCAR3 adaptor protein, NSP family member)
- BCAT1 (branched chain amino acid transaminase 1)
- C2 (complement C2)
- C8orf44 (chromosome 8 putative open reading frame 44)
- CA4 (carbonic anhydrase 4)
- CACNA1I (calcium voltage-gated channel subunit alpha1 I)
- CACNB1 (calcium voltage-gated channel auxiliary subunit beta 1)
- CACNB2 (calcium voltage-gated channel auxiliary subunit beta 2)
- CANX (calnexin)
- CAPN10 (calpain 10)
- CAPN9 (calpain 9)
- CASKIN2 (CASK interacting protein 2)
- CASP2 (caspase 2)
- CCL4 (C-C motif chemokine ligand 4)
- CCNK (cyclin K)
- CD36 (CD36 molecule (CD36 blood group))
- CD55 (CD55 molecule (Cromer blood group))
- CD80 (CD80 molecule)
- CDC14A (cell division cycle 14A)
- CDC27 (cell division cycle 27)
- CFAP68 (cilia and flagella associated protein 68)
- CHMP3 (charged multivesicular body protein 3)
- CHRNA5 (cholinergic receptor nicotinic alpha 5 subunit)
- CLCA2 (chloride channel accessory 2)
- CLU (clusterin)
- COL4A3 (collagen type IV alpha 3 chain)
- CSTF1 (cleavage stimulation factor subunit 1)
- CTRB2 (chymotrypsinogen B2)
- CTTN (cortactin)
- CUL4A (cullin 4A)
- CUL4B (cullin 4B)
- CXCR1 (C-X-C motif chemokine receptor 1)
- CYP51A1 (cytochrome P450 family 51 subfamily A member 1)
- DAAM2 (dishevelled associated activator of morphogenesis 2)
- DAB1 (DAB adaptor protein 1)
- DAXX (death domain associated protein)
- DHRS2 (dehydrogenase/reductase 2)
- DLG1 (discs large MAGUK scaffold protein 1)
- DNAJC4 (DnaJ heat shock protein family (Hsp40) member C4)
- DPF2 (double PHD fingers 2)
- DUSP4 (dual specificity phosphatase 4)
- EIF2B3 (eukaryotic translation initiation factor 2B subunit gamma)
- ELP5 (elongator acetyltransferase complex subunit 5)
- EXO5 (exonuclease 5)
- FAM50A (family with sequence similarity 50 member A)
- FAM53B (family with sequence similarity 53 member B)
- FUBP1 (far upstream element binding protein 1)
- GABRA6 (gamma-aminobutyric acid type A receptor subunit alpha6)
- GFPT1 (glutamine--fructose-6-phosphate transaminase 1)
- GPD2 (glycerol-3-phosphate dehydrogenase 2)
- HCN2 (hyperpolarization activated cyclic nucleotide gated potassium and sodium channel 2)
- HDAC6 (histone deacetylase 6)
- IDH2 (isocitrate dehydrogenase (NADP(+)) 2)
- IFT74 (intraflagellar transport 74)
- IGFBP3 (insulin like growth factor binding protein 3)
- IL12A (interleukin 12A)
- IL6ST (interleukin 6 cytokine family signal transducer)
- INPP1 (inositol polyphosphate-1-phosphatase)
- ITCH (itchy E3 ubiquitin protein ligase)
- ITGA8 (integrin subunit alpha 8)
- JMJD7 (jumonji domain containing 7)
- KAZN (kazrin, periplakin interacting protein)
- KIAA0509
- LDAH (lipid droplet associated hydrolase)
- LDHC (lactate dehydrogenase C)
- LPGAT1 (lysophosphatidylglycerol acyltransferase 1)
- NSDHL (NAD(P) dependent 3-beta-hydroxysteroid dehydrogenase NSDHL)
- NUBP2 (NUBP iron-sulfur cluster assembly factor 2, cytosolic)
- OR10J1 (olfactory receptor family 10 subfamily J member 1)
- PPAT (phosphoribosyl pyrophosphate amidotransferase)
- PPP2R5D (protein phosphatase 2 regulatory subunit B'delta)
- PRB1 (proline rich protein BstNI subfamily 1)
- PWP1 (PWP1 homolog, endonuclein)
- RAB27A (RAB27A, member RAS oncogene family)
- RAB31 (RAB31, member RAS oncogene family)
- RB1 (RB transcriptional corepressor 1)
- RETREG2 (reticulophagy regulator family member 2)
- RFC5 (replication factor C subunit 5)
- RFX5 (regulatory factor X5)
- SINHCAF (SIN3-HDAC complex associated factor)
- SMC4 (structural maintenance of chromosomes 4)
- STAT5B (signal transducer and activator of transcription 5B)
- TCF4 (transcription factor 4)
- TJP1 (tight junction protein 1)
- TOR1A (torsin family 1 member A)
- WASHC3 (WASH complex subunit 3)
- XK (X-linked Kx blood group antigen, Kell and VPS13A binding protein)
- ZNF821 (zinc finger protein 821)
- ZNF83 (zinc finger protein 83)
- ZSCAN18 (zinc finger and SCAN domain containing 18)
- ZSCAN2 (zinc finger and SCAN domain containing 2)
